Levosulpiride
Homo sapiens, Enrichr library LINCS L1000 Chem Pert Consensus Sigs

Set type: genes differentially expressed after treatment with a drug or compound
Resource: https://maayanlab.cloud/sigcom-lincs/#/Download

Up-regulated or higher (249):
IDH2, DHFR, GYG1, MGP, ACTG2, ALDOB, CSE1L, DLGAP5, MS4A3, SRSF7, SELENOT, NOLC1, ABHD2, NFATC3, MGAT4A, OIP5, FGFR3, MATN2, MCM6, ABCG2, SLA, SNCA, LCN2, HELLS, S100A8,
GMDS, COBL, PDSS1, MCM10, GFAP, OLFM1, ZBTB18, RNASE2, SELENOP, CP, ANXA3, SYT1, CORO1A, ARG1, ERAP2, GAL, MNS1, NUSAP1, SFPQ, ALDH1A2, KHDRBS3, HSPD1, ARHGDIB, PBK, LMO4,
RNASET2, HMMR, TCN1, VRK1, MAL, RIOX2, GPRC5B, PUF60, S100P, BCLAF1, XRCC5, IGFBP5, GATM, GNAQ, RRS1, TACSTD2, HNMT, CRISP3, SRP72, CCNA2, OAT, PTCH1, LTF, CLEC5A, NCAPD2,
UAP1, MNDA, SLC2A5, PODXL, CCNE2, WWTR1, SORL1, HMGN5, GZMB, CPD, SH3YL1, GAS1, BPI, DMD, RARRES1, GPM6B, LRIG1, CHPT1, SET, PAICS, PWP1, SELL, CYP4F3, ALB, OSR2,
TBC1D1, NR2F2, GCA, CEP55, LPAR6, PROM1, PRKCA, TF, PEG3, NDC80, FCN1, APOA2, ATAD2, DKK1, CHEK1, FCGBP, FEN1, SPARCL1, GNA11, FABP1, HSP90AA1, CLC, RHOBTB3, CD14, TGFBR3,
PLCL1, PTPRZ1, EPHX2, ACSM3, KIF14, PKIA, SMC1A, ZNF318, CMTM6, GABRP, CENPE, SCN3A, GLUL, SERPINA3, APOM, RXYLT1, MKI67, BCL11B, TAF9B, SERINC5, BCHE, DOCK4, HS3ST1, RFC5, SFMBT1,
SNX10, GABPB1, PRPF19, PRIM1, HOXC6, TTK, DEFA4, E2F2, MMP12, SOBP, DLD, FYB1, DTL, TUBB, MAN1C1, DONSON, BPGM, ALOX5AP, AGPAT5, MMP8, PRTN3, ORM1, POLE2, NAE1, LIPT1,
FKBP5, TUBB2A, KCTD12, CA2, CARMIL1, PTGES3, PCSK1, FAM149A, LAMA4, PAH, SCRG1, ITGA6, USP16, OLFM4, SPC25, KIF20A, CXCR4, PSME4, PDE4B, LYZ, IPO5, PCOLCE2, TFDP1, CEACAM8, PITX1,
ASRGL1, SDC2, AGT, CSGALNACT1, NCAM1, ELANE, CXCL5, TLR1, CSTA, RRM2, PCNA, EPCAM, ADD3, PAPSS1, TMOD1, HMGB2, SLC24A3, BOP1, S100A9, SETD6, PLP1, S100B, PRC1, IKZF1, PEBP1,
BLM, DBF4, CDKN2C, NHERF1, LEF1, KIF15, ST3GAL6, TMPO, GINS2, STMN1, CENPN, CDC45, MRPL3, EIF5, IL17RB, SPA17, BMP4, FABP7, PSRC1, SERPINF1, EIF4G1, PMP2, NUDT4, ALAS2

Down-regulated or lower (246):
P4HTM, PDGFC, SVEP1, MVP, LY96, CD320, IL1B, HMOX1, SREBF2, CUTA, SFXN3, TRIB3, IFI27, SYBU, PLEKHM1, PTPRM, MLPH, SEL1L3, SPATA20, FADS1, VWF, CHAC1, MAST4, ISG15, THBS2,
NEU1, KRT18, MSMO1, IDI1, GAREM1, PIK3CD, TRAPPC6A, DNAJB2, GAS6, CSK, CD52, NNMT, SLC7A1, SMAD7, SLC3A2, NFKBIA, CLIC5, STC2, KRT7, LGALS1, CYP51A1, NPY1R, SLC12A7, VEGFC, HDAC9,
LAMB3, HERPUD1, PEG10, LIMCH1, SLC39A8, COMP, RBCK1, RAPGEF2, MGLL, MDK, KDM5D, LAMB2, CPA3, HMGCS1, FASN, EPHX1, NETO2, COL1A1, BEX3, LSM5, FABP4, SLC2A6, LDOC1, PLD3, POU2AF1,
SPINT1, HPGD, TPST2, AKR1B1, GRN, SC5D, SLC1A1, VDR, PRSS8, CSRP1, PRKAR1A, RGS16, CDC42EP3, DUSP7, NPC1, TIPARP, TENT4A, TAX1BP3, INPP4B, HCFC1R1, PRKCSH, SSBP2, ERBB2, CXCL13, MET,
DHCR7, PRAME, IFI6, AKR1C1, ELOVL5, IRF7, TPP1, RAB38, DNAJA3, MALL, OAS1, LSS, SLC35G2, MBOAT7, HOXD1, MS4A1, IL32, IER5, SDC4, JCHAIN, SFTPB, P3H2, LGALS3BP, INSIG1, SLC20A1,
G6PD, IFIT3, BGN, GNG11, IGFBP6, KRT8, VEGFA, OLFML2A, CHIC2, OSBPL10, CXCL14, LIPA, TNNT1, MYH10, POLR2L, CYB5R1, CD36, RNF187, P4HA1, TSKU, TMEM165, FHL2, ZNF580, EXT1, CD79B,
SLC38A2, BASP1, GULP1, NKX2-1, NDUFB1, AKR1C2, DHCR24, TNS3, CTSA, CDKN1A, BST2, SLC38A1, ADGRF5, SLC7A11, SFTPC, ATP6V1D, RASGRP3, ATP2B1, TAC1, TNFRSF10B, DDIT3, QSOX1, MX2, AGRN, TXNRD1,
SQLE, AMIGO2, FADS2, WDTC1, SFTPD, HOPX, ALCAM, SLCO3A1, CST3, PDGFD, CTSD, ADIRF, CRABP1, LDLR, ORAI3, ITGA3, BCAM, TSPAN4, EHD2, RNASE1, ID1, IGFBP2, SWAP70, GADD45A, APOLD1,
SIDT2, TYMP, FZD2, FLRT3, KRT14, UCHL1, TP53I3, SPINK2, MSRB2, ZMYM2, GJA1, FDPS, SYNPO, TM4SF1, SCD, SLC67A1, EPHA2, TRIM16, CYFIP2, TPSAB1, SLC7A5, COL9A2, LTBP2, PTGS2, ABCC3,
CCNG2, SFTPA2, ECH1, CACNA2D2, TNIP1, RIPOR2, RFTN1, RABAC1, TIMP1, SERPINE2, OBSL1, RGS3, RNF19B, SDC1, ECM1, TPBG, ERG28, AMOTL2, SCAND1, ASS1, TCEAL9
